Organism: Homo sapiens
Source: Harmonizome dataset Tahoe Therapeutics Tahoe 100M Perturbation Atlas
Set type: drug perturbation
Association: gene-drug perturbation associations by differential expression of gene following drug perturbation
Measurement: gene expression by RNA-seq

Increased expression (100):
HSP90AA1, ZSWIM6, PABPC1, SQSTM1, CPNE1, NAMPT, BRD2, MACF1, P4HB, INTS6, CALR, POLR2A, EEF2, ANXA1, AKAP9, CRIM1, CHD1, HIVEP2, PPP6R3, GOLGB1, ELOF1, ABL2, EIF4G2, IFIT2, EEF1A1,
HSPA8, MSN, EGR1, DIAPH1, TPM3, HSP90B1, GLS2, AFF4, SAMD4A, SMAD3, ASPH, PDIA6, HSPA5, EGFR, HDAC9, SLC2A3, SON, KIF5B, TXNIP, GPC5, CREBBP, BIRC3, HNRNPC, ARIH1, HSP90AB1,
YAP1, NR4A3, DDX24, SPTAN1, ZXDC, ARL15, NFKBIA, PAPOLA, NPM1, PNN, DYNC1H1, CTNNB1, DLGAP4, NCOA3, ARL13B, CDR2, PDIA4, NFKB2, RPS2, KMT2E, UBN2, TNFAIP3, TOP1, MBNL2, GOLGA4,
SETX, SF3B1, UBR4, RPL37A, PPARD, RPL36, INTS8, EIF4G3, PNPLA8, ATP1B3, LARP4, FNIP1, BHLHE40, ASAP2, LCOR, APLP2, GARS1, TAOK1, ROCK1, ACBD3, FUT8, HNRNPH1, TLK1, SPTBN1, CDC42SE2

Decreased expression (100):
GAPDH, VIM, TMSB10, TPT1, UACA, PTMA, SDC4, MTHFD1L, FNDC3B, TM4SF1, IGF2, DPYD, CALM1, CD44, BASP1, RAD51B, NT5E, AGAP1, ZC3HAV1, ERC2, LDHA, NALCN, RORA, ITGA2, FMN1,
GNAS, OSMR, PRKCA, LOC112694756, SERPINE1, ATXN1, IMMP2L, ZMYND8, PITPNC1, FER, PRELID2, TPM4, FLNB, SMYD3, ANGPTL4, TANC2, ZBTB20, NCOR1, PBX3, PRSS23, CCNI, RPL35A, NUCKS1, THSD4, PGK1,
MYO9A, TRIO, TCF25, TMEM158, PALM2AKAP2, CDKAL1, SMURF2, UBE2E2, KCNMA1, UGCG, RPS3, ANKHD1, TAS2R14, AKAP13, FNDC3A, OGA, DNER, NDRG1, PTPRF, PTK2, LRRFIP1, DST, BZW1, SEMA4B, PLOD2,
TGFBR2, MEF2A, YWHAB, PFN1, SLC25A37, SEPTIN7, CCDC91, RAB2A, PHLDB2, MARCKS, PYGL, ETV6, ARB2A, SCAPER, NAP1L1, IL1RAP, AKAP12, NPEPPS, WWOX, YEATS2, TBC1D8, LAMB1, ZNF609, LMO7, PURA

Gene set: AT7519_SW 1271
AT7519 perturbation in SW 1271 cell line (Tahoe Therapeutics)
